# Genes Changed In HDACi 4B Treated Vs Untreated Friedreich Ataxia Patient Blood Cells GSE30933

Organism: Homo sapiens
Source: Enrichr library HDSigDB Human 2021
Set type: gene signatures collected for Huntington's disease research
Resource: https://www.hdinhd.org/

Genes (1464):
QDPR, ACTA2, TNFRSF17, POLR2D, GLIPR2, SLC22A17, BTN2A3P, JKAMP, EXTL2, ERP27, ITM2C, ELAPOR1, OPA3, FZD3, SIDT2, RDH5, NIPSNAP1, RIMS3, CENATAC, DUSP16, PSMG1, AEN, HINT3, POLD4, CADM1,
CORO6, MCM7, DCUN1D1, ZNF76, STX1A, ATP2A2, SLC20A2, DAZAP2, ZNF580, HCFC1, KIFC2, MRC1, SLC25A40, BLZF1, DENND6B, DNM1L, WDR27, HTRA1, ISYNA1, BTN2A2, FAM184A, DNM1, CD70, NME2P1, ZBTB21,
OSGIN1, FEZ2, POMT1, IL11RA, PPFIA3, IFT74, MAPK8IP3, AP1B1, CDK2, SWAP70, NPDC1, CLDN7, FUOM, DNHD1, LRRC1, ESR1, RASSF7, YPEL4, LRRC56, P3H4, MAP4K1, JMJD7-PLA2G4B, NAV1, NRM, TRNP1,
SEPTIN6, STRAP, CD84, H4C2, BMERB1, FBXO6, ICAM4, EPB41L5, SLC25A46, SGK3, ZNF644, CDK18, PRCC, MAP3K7CL, RGS11, TNPO1, CRIP1, PDPK2P, FSD1, PTH2, BICDL1, TTC21A, PTGS1, IL6R, SGCE,
RTN2, ETNK1, ZGPAT, CXCR3, LTC4S, KNOP1, DDTL, EIF2B3, COX19, SAMHD1, RAB2A, ARPIN, TMOD4, CDK6, TELO2, SH3GLB1, NUDT11, NOP16, SAV1, MRPL15, KAT6B, SUCLA2, FKBP1A, ADM2, TAFA1,
TAF1D, MIB2, MAP3K12, ARMC10, IL18RAP, NTN5, BAG4, PMF1-BGLAP, RASGRP3, SRRT, ZNF185, AK1, WASH3P, AHDC1, MZB1, S100Z, PEMT, DTX3, PLCD1, MAGED1, TRIM46, DENND2C, TXNDC15, SNURF, YPEL3,
HABP4, EIF4G3, ARHGAP32, SPG7, HEXD, PPM1N, SFXN4, TMEM268, ADARB1, SAMD14, GPN1, PTTG3P, RPP40, HSPA2, EXOSC3, CD96, NT5C3B, WASHC2A, DHDH, GNG8, CCNYL3, ATP6V1H, TRABD, SOX8, NSMF,
F5, UFC1, CCT3, MRPS7, SMARCB1, DDX47, TEAD2, FBXO44, BCKDHA, LPIN2, SCMH1, ANO8, PTPN7, LGALS4, PFKP, EML2, CXCR6, BANF1, TMEM175, RAB3IP, MGP, AFG1L, MRPL9, P3H3, LACTB2,
BCCIP, LAYN, MRPL1, COL7A1, RPS21, SCARB1, TMEM44, NABP1, MICAL1, PLEK, DRC9, TUFT1, NAAA, B4GALT4, OTUD5, BIVM, RAPGEF3, LZTS1, TMEM141, SLC2A14, RPEL1, CENPE, PCOLCE, PLPP3, MPDU1,
SH3BGRL2, EFNA1, TKFC, SGSM2, BAIAP2, KCNMB1, MAMDC4, DHRSX, MLLT11, RINL, SYT11, BSDC1, L3HYPDH, UCKL1, EXOSC6, CGAS, DMAC1, BRICD5, PARVB, PNPT1, DDT, GPC4, MRPL12, AMOT, RPL8,
APBA3, RHOC, MAMLD1, NRAS, GNL1, FOS, KCTD13, SCARF2, CR2, H3C13, PAX8, RAB3IL1, C1QBP, ADAMTSL5, TAF5L, COMMD10, CDV3, JARID2, QTGAL, LGALS9C, ACTN4, FXYD7, WASH4P, ZNF444, APOOL,
SGSM3, PROS1, TOR3A, CPLX1, PLXDC1, RAB10, ITGAM, INSIG1, LTBP4, CRAT, CYFIP2, YPEL1, SH2D2A, PACSIN1, ANGPTL6, RTN4R, SLC25A23, SPRY1, SPCS2, MMADHC, NUPR1, COBLL1, KIR2DL3, FMNL2, CTSK,
PTK2, NANS, PDHX, TUBA1A, GBE1, UBE2N, TCEA2, ABLIM2, DENR, GALNT1, KCTD21, SERPINI1, LANCL2, FBN2, GDI2, ACO2, CTPS1, PTRHD1, SLC2A3, CENPV, TUBA1C, SERPINE2, HEATR3, CCND2, ARSB,
NR1H3, EPC1, DOCK7, ZFP90, RNASE4, DNAJB11, SLC30A1, SPRYD4, CENPP, FBXO2, SGPL1, PRICKLE1, ASPHD2, SLC35D4, GTF2IRD2, RTCA, GTF3C6, YBX1, MBD6, GRIN3B, RAB5C, ARHGEF2, KIR3DL1, STARD5, RNASE3,
TNFRSF21, CDKN2C, PHF19, RPE, KANK3, CUBN, BCL11B, ZNF250, CCNYL2, CBX7, LRFN4, PLAAT3, TSPYL2, FBXL15, IRF3, CCNYL1, SLCO4C1, MTARC1, CCDC32, APBB3, SPARC, SLC25A34, TSPAN7, PRKCZ, VPS29,
PAN2, SHISA2, PGLS, COL18A1, ELOVL1, VPS13D, DOK2, ATP6V1E2, WRAP73, ALDOC, GCDH, PMF1, SPSB1, ADAM28, MYO5A, A4GALT, MYO10, ATP6V0A2, TCFL5, TPCN2, ACADVL, ALPK2, PCNX2, PPP1R13L, COQ2,
BLVRB, BEX3, OLR1, PAM, DRAP1, METRN, ADAP1, OSBPL11, FERMT2, ME2, BABAM2, PAK1IP1, CDC42EP5, LRG1, PKN3, NRP2, DNAJB12, ARL2BP, DBN1, CRLF3, OTUD4, RBM33, ZNF24, JAG2, CFAP410,
PLK4, ATG16L2, PLOD1, PPP2R3C, NRBP2, SRPRB, RNASE2, ROBO3, TLCD3B, LTB4R, CES4A, LZTR1, SOX12, BMP2K, HIP1R, REEP6, MYL6B, LHX2, RNFT2, ABCB1, KCNN4, PABPC4, P3H1, MPHOSPH6, HSPA9,
IQCK, IGFBP4, IPO4, H4C14, SLC35F2, HM13, CERS2, CALY, RAD51AP1, ZMPSTE24, CTC1, HAPLN4, ENO2, WASHC1, NMB, SLC38A7, KCND1, NIPAL3, NME2, TMEM71, GRWD1, RBM3, TXLNB, TNFSF13, PMCH,
PSMD14, ODC1, LAMA5, MX1, TNNT1, STMN3, BAIAP2L1, ZNF821, MTHFD1, ZNF219, THRAP3, TSEN34, ARHGAP25, FDXR, ICOS, PHLDB1, RGL2, ULK1, FAM193B, RRP12, FCER2, RELL2, ADHFE1, VWF, PIR,
RSRP1, SMG7, ZNF213, NME1-NME2, MAN2A2, TMEM106C, NDUFB5, MXD1, RNH1, B4GALT3, FXYD1, ANG, RAD9A, MFSD12, GALK2, IRF1, DEPTOR, B9D2, POU4F1, KIR3DP1, VCP, HNRNPA3, SLC1A5, ARID3B, KIR2DS4,
PPID, LTA4H, ARMCX2, PLEKHF1, FECH, MRPS35, WASHC2C, KIR2DL5B, MRPL32, ABCE1, TRIM7, CLEC4A, H1-2, NSUN5, CPT1C, TMEM145, TYK2, MVD, ASB6, MAP3K20, C8orf44-SGK3, GOLIM4, ENC1, TRPC1, DNAJC12,
DNAJC3, CYP2R1, MRPL54, MDC1, SF3B1, H4C13, PDZD7, GPAT3, P2RX1, ACCS, EGR1, CCDC136, TSEN54, MPZL1, RCN1, KIAA0513, TBL1Y, H4C5, CAVIN1, PLEKHB1, CLDN15, WDR6, CYP20A1, GZMK, SYNCRIP,
DNAH1, BNIPL, PPCS, TPTEP2-CSNK1E, VPS35, ZNF518B, MTURN, DMAC2L, TOMM20, SLC16A11, TMC4, SLC2A9, FYCO1, GARRE1, CD302, TUBB4A, HLA-DOA, ARMCX4, METTL1, DIP2B, TMEM140, ALYREF, MOB3B, CRYGS, MTIF2,
PPP1R16B, ICA1, GSE1, LLGL1, TP53, MCEMP1, RASAL1, GPR171, MLPH, POU2F1, EPHA1, DPP3, CXCR1, TAOK1, GEMIN6, STARD10, LEP, NFE2, TRAF1, UFM1, SYTL3, STAT4, MARCO, PFDN6, ST8SIA1,
NSDHL, ZBTB5, AP4B1, SYNGR3, GPR34, EEF1A2, ADAMTS6, CA11, CARD6, JSRP1, PILRB, TSPAN3, CCND1, BSPRY, ITPA, PIEZO1, ITGA5, UGGT1, KDELR2, SPN, EMILIN1, IL24, GPR68, STRADA, ATP23,
CHCHD3, MAPRE3, GSTO2, EBNA1BP2, SEPTIN4, H1-10, PIDD1, SYNM, TMEM126A, LRP5, ICAM5, NIPSNAP2, PDIA6, MXRA7, CCL3L1, CCDC34, MIPEP, OAS2, H4C11, NUDT10, PPP2CB, KIR3DL2, BLNK, PRPF38A, KCNK13,
PUS7, MYO1C, KIR2DL4, KIR3DS1, YWHAB, ADGRL1, RPF2, RGS16, SIRPB1, VBP1, DOLK, MED27, FAAH, SPON1, BCORL1, PDIA4, ZDHHC11, COLQ, ITGB1BP2, ALKBH8, SSH3, GTF2B, RESF1, DHRS4L1, ITGA3,
ZCWPW1, DHRS13, ACACB, IDH2, SEMA4F, GZMA, DNAJB2, FBLN7, COL6A2, NLGN2, HEBP1, CYP2S1, LMBR1L, TMEM158, TMEM192, RHBDD2, PSTPIP1, MRGBP, GSPT2, SPSB3, OCEL1, PLXNB1, NLRP1, RIPK3, IKZF4,
RIT1, PMCHL1, PDIA5, NDFIP2, KHNYN, SLC35A2, PTP4A3, KIR2DS3, KRT75, ARL15, TIGAR, CMTR2, AMD1, TUT4, UPK1A, RDH13, RAB11FIP5, KIR2DL1, CACNA1F, CEP135, NOXA1, PDLIM7, ARHGAP33, TJP3, REM2,
TCIRG1, SPCS3, KLRG1, TRPT1, TSEN2, POMGNT2, CEL, POLR2M, CERCAM, SLC35D2, ZSCAN18, DCK, GDPD5, PGGHG, WFS1, FOXD2, MYO1D, RECK, SPINK2, GPC2, KIR2DL2, RPL39L, FRMD4A, AHRR, PNP,
PDPK1, FHOD1, FAH, NRTN, BTN2A1, DERA, TXNDC17, TMX1, IER5, CNPY3, GPX3, LACTB, PRXL2A, RP2, SLC18B1, SIPA1L2, MRPS28, EPHB6, FRMD6, SIRT4, TENT5C, GABBR1, ADRB2, MAT2B, WNT10B,
ZDHHC24, IL16, VMP1, CNPY4, ELL2, RAB24, PMCHL2, DDX24, THEM6, RALGPS1, LXN, QKI, ZFYVE21, CLEC5A, CDK9, SLK, CEP68, TRIM69, EPAS1, CRIP2, YIF1B, PPP1R35, ABCA7, PHF13, SV2A,
NIPSNAP3A, CLDND2, ZBTB16, TPST1, NDC1, KIAA0040, CIB1, STAG3, PIGW, CNTNAP2, WASH2P, JUP, KLF12, KCNJ5, PRKAA1, MAPK6, CTIF, ZNF827, ELANE, SLC49A3, FAM181B, FXYD2, LPCAT4, ZNF692, SELENOM,
CLK1, GUF1, TMEM14A, ASAP3, ALPI, CCL3L3, SEC31B, LIN9, MEX3B, PHACTR1, CPSF4, ZNF746, ARL4A, COLEC12, LYST, PRR7, CLEC12A, SNRPC, DNAAF11, FRS3, HEMK1, GFM1, NOG, TCEA3, HSP90AA1,
PTTG2, FCSK, OPLAH, PSMA4, PWWP3A, UQCRC2, MECP2, FFAR2, RHOQ, PRRT2, NPAS1, ALS2CL, DHRS4, TMEM59L, FGF11, EFEMP2, PLXNC1, ZDHHC19, ESF1, ADGRA2, DDX10, SIGLEC1, ADCK1, DTX3L, HOOK2,
ENO3, CYB5D1, ARAP3, MST1, MRTO4, ACYP1, TSPAN4, WDCP, SPAST, DLL1, GOLGA7B, PFKFB4, RPS6KA5, PHLPP2, DNAJC25, ATF5, FLOT1, PARPBP, NLN, ZBTB3, F2RL1, MRPL50, CSAD, PLEKHG2, SLC6A6,
H4C4, DPH2, LAPTM4B, CFP, ZNF541, VPS9D1, KCNH3, LYPD3, NRSN2, HBG2, CPNE8, ALOX5AP, SLC29A1, ALPP, MAPK3, CAMK2N1, DENND3, REXO5, DACT3, SON, NAPA, ANKZF1, METTL17, MBTPS2, POLE3,
ATXN7L2, PCSK5, PODXL2, H4C6, H2AC8, PLOD3, FBXL16, NRGN, PPP1R12C, FEZ1, RIOX1, PLAC8, FERMT3, OSBPL10, CLIP3, NFXL1, ETFA, GPR84, ITGB7, GATA3, PPM1D, ACSF2, MAN2B2, MYO1A, SH3BP4,
SCIMP, MYOM1, CPEB3, FHL1, MAOA, BNC2, PLCG1, HSD17B8, ZNF526, AMDHD1, RBM28, GCHFR, IL3RA, COA4, CDC7, NLRP12, LCLAT1, SLC2A8, MRPL55, LARP7, ROGDI, H2AC4, BCAT2, CWC27, PSMB5,
TIMM21, ADORA3, SH3GL1, NAGA, CDCP1, KIR2DS2, HYOU1, DNAJC25-GNG10, SYNE4, BCL6, SLC35F6, PNMA2, FBLN5, FPR1, LRRC20, ADGRE1, MT3, SORT1, LYPLA1, IL6ST, AKAP17BP, CCL3, PRAF2, CXCL12, LSP1,
NAA10, DEF8, AKAP8L, H4C15, UBTD1, COL9A2, H4C12, PRG2, SLC35B1, CDH23, PYGO2, PCGF2, ITPR3, IZUMO4, SUB1, ABI1, TNFSF4, ICAM2, PRRT3, SPEG, FHIP2B, PES1, SETDB2, RUNDC3A, NCKAP1,
MTMR11, ANKRD6, CANX, GRIPAP1, CAPRIN2, PATJ, CLYBL, MYADM, RFX2, C1QTNF6, RAD21, CASD1, RRP15, SLBP, NEIL1, AP3M2, H4C8, GFI1, RBMX, ZMIZ2, TOPBP1, ABHD8, TBL1XR1, DIS3L, WBP1,
KISS1R, HSF4, HSD17B6, COQ10B, MRPL43, CARD19, TP53I13, TBL1X, SARM1, SPIB, ALG13, SP140, TMEM9, VAMP1, ARMC6, ITFG2, CNFN, TUBB3, COPRS, ACOX1, CPT1B, CCDC14, MAP3K6, EMD, HDDC3,
MUC1, FNDC11, SIRPG, PCCB, SUCNR1, GPATCH4, SIGLEC24P, ZNF641, CD6, NCR3, SIGLECL1, CKB, SRPK2, SLC25A24, URB2, RMDN1, CDC42EP4, MLLT6, MICB, PLXNA3, BPNT2, PAXX, CRYBB1, MPZ, TRIB3,
ZPR1, TBC1D2B, WASH6P, GPRASP2, GALR2, GNA12, PLEKHG3, SRRM2, TM7SF2, MYH10, AKAP17A, PDE12, UTP18, SNX5, UBE2NL, VASP, GDPD3, LRCH4, NKD2, TM4SF19, GNB4, SUPV3L1, CTLA4, ID2, BLOC1S6,
ASNS, VCL, LZTS3, SSB, FUCA2, GTF2F2, PNPLA7, H3C14, SYTL2, BTK, PSRC1, DLK2, MFGE8, KIR2DP1, OVGP1, ALDH5A1, GTF2IRD2B, GOSR2, CROCC, WAC, AXIN2, ZMYND11, PLEKHG4, MICOS13, PRDM8,
PIAS3, MBOAT7, GAR1, FCHO1, SNRNP70, FAM91A1, RABAC1, SNRPN, CMTM4, CETN2, TSPAN9, TMEM169, CDRT4, ENOPH1, FGF9, SUSD1, NT5DC2, TM2D1, TRPV2, BTBD1, HDAC3, RARRES1, NKTR, NDUFA9, KIR2DL5A,
RTL6, MGAT4A, CEP70, WDR33, ATP6V1F, UHMK1, PTTG1, ADI1, SYP, ALG14, ABCA3, HMGCL, GTF2H3, VDAC2, SPATS2L, P4HA2, STAMBPL1, NIPSNAP3B, TRPM4, TMEM200A, CLDND1, SUSD3, RRAS, IQGAP3, KLHDC1,
SZT2, SLC48A1, XYLT2, TCEAL9, N4BP2L2, ZNF609, BCL9, RHEBL1, CNTNAP1, MYPOP, MARS2, TUT1, CDK5RAP3, CD5, CNIH1, CCT6A, MORC4, SPINT2, SMARCD3, DYRK3, LAMTOR4, RPS6KA4, EML3, LSM12, TNK2,
LACC1, FADS3, POLD3, HDHD3, SLC26A6, H2BC5, BLOC1S5, ENDOG, VAMP5, GAMT, CFAP36, SNX4, MICA, TRIP10, KIF5B, NDUFS1, BAIAP2L2, PTOV1, CEP95, CMTM8, POLR1C, MAP4K2, ZP3, YJEFN3, UPP1,
HACD4, TNFRSF1B, ITPRIP, RADX, GLUL, MAD2L2, DNAAF5, PRPF3, CAPN11, TTC39C, DARS2, SYNGR1, NOD2, FKBP1C, H2AJ, NSUN5P2, RSBN1L, NCOA4, ATP6V0E2, STPG1, KIR3DL3, PPIG, STEAP3, FAM234A, CBR3,
AP1G2, ISOC2, SLTM, SH2D1A, RNF157, SPTLC1, MEX3C, GTF2F1, SUPT5H, UNC45A, DGKA, MST1L, RALA, ECHDC2, CHST12, NRP1, ALG8, IL1A, IPO7, PRXL2C, TBCD, H4C9, PFKM, LGALS9, PKD2L1,
TOP3B, FLYWCH1, CRTAP, CCL18, RNF24, PDE6H, ATP2B4, GATB, HAMP, CST6, C1RL, CNOT12, CLHC1, NPHP3, NIP7, IL18R1, GNRH1, SIX5, SAMD4A, NME3, NFE2L3, MRPL18, STX16, QPCT, HBG1,
UBQLNL, CYP4F22, CLDN12, KMT5C, CALML4, LGALS9B, HCFC1R1, UCHL3, RNF135, CERS4, PLA2G4B, FYN, PCED1A, ZNF280D, FOXO4, RASGEF1A, FBXO28, PLEKHA5, ITGA4, SLC25A37, POFUT2, DGAT1, MYO7A, ACP6, H4C3,
SH2D3C, DHRS4L2, FH, THOC6, BAALC, ELOVL4, FILIP1L, MYDGF, STING1, CAPN12, CEP85, SREBF1, MYO1G, SNAI3, PDZD4, XPNPEP2, AMT, PGAP3, HNRNPDL, KIR2DS5, SLC44A1, SLC29A2, CCR9, WNT10A, ALDH6A1,
FGFRL1, FAM241B, HSPH1, ZBTB48, MX2, H4C1, SP140L, ARL3, F12, LRIG1, CGN, CSNK1G2, SLC41A3, ASPRV1, SNRPF, TMUB1, RPL37, XPC, ODAD3, ACAT1, ECRG4, SPAG7, FOXC1, ZDHHC11B, NDUFAB1,
SLC66A3, H4C16, SUSD4, ARMCX5-GPRASP2, WDR54, ADCY4, ALPG, ZNF775, PRC1, HSP90AA4P, TTC27, GAS2L3, CARD10, MAPK1, WDR59, CSNK1E, ZMYND15, SMAD3, WDR12, TOR4A, DDIT4, PBDC1, PEBP1, SLC29A3, KIR2DS1,
NECTIN3, PCSK1N, H3C15, POGLUT3, EDNRB, CD2, TUBG2, KCTD17, MUTYH, ANAPC13, PRKAB2, TM6SF1, NMRK1, ATL3

Study: GSE30933
